Organism: Homo sapiens
Source: Enrichr library RummaGEO DrugPerturbations 2025
Set type: genes differentially expressed after treatment with a drug or compound
Resource: https://rummageo.com/

Up-regulated or higher (233):
ABAT, ABCD2, ACHE, ADAMTS14, ADAMTS7, AGAP3, AHDC1, ALDH4A1, ALG1L2, ANXA2, APBB1, APELA, APLP1, AQP3, ARFGAP3, ARHGAP9, ARHGEF40, ASAP3, ATP6V0A1, AVPI1, AZIN2, BAG3, BAMBI, BCL9L, BCORL1,
BMP6, C13orf46, C16orf54, C1orf226, C20orf96, C8orf88, CADM4, CAMKV, CAND2, CAV1, CBARP, CCDC184, CCDC24, CCNO, CD151, CDC37, CDPF1, CEP170B, CFAP263, CGN, CLIP2, CLSTN3, CNNM4, CORO2A, CRACR2B,
CRIP3, CSNK1E, CTIF, CTTNBP2NL, CYS1, CYTH4, DENND2C, DMRTC1, DNAH10, DNAJC5G, DNALI1, DNER, DOC2A, DOK4, DPF3, ECHDC3, EFNA1, EFNB3, ELL2, ELOVL3, EMCN, ENO2, EPB41L1, EPB41L2, ETV6,
FAM187A, FAM53A, FBXO2, FGF9, FGFRL1, FKBP1B, FNBP1L, FNDC11, FOXO6, FRAS1, FSCN1, FYN, GAB2, GAMT, GAREM2, GATM, GNAZ, GNG8, GRN, GSTT1, GTF2IRD1, HCAR3, HDAC11, HEG1, HIP1,
HPCAL1, HPCAL4, IGSF3, INPP1, IQSEC1, IRF1, ISL2, ITIH3, ITPRIP, KCNH3, KCNH8, KIAA0513, KIAA0930, KIF5A, KLHL26, KSR1, LGALS1, LLGL1, LRRC75B, MAMLD1, MAPKAPK2, MAPRE3, MCAM, MEX3A, MGAT4A,
MXRA7, MYL11, MYO6, NALCN, NCAPG, NCK2, NDRG4, NECAB1, NHERF2, NPDC1, OPTN, OSBPL6, P3H3, PCBP4, PCGF2, PGM2L1, PHETA1, PINK1, PLAU, PLAUR, PLXNB2, PPFIBP1, PRPH2, PRRT2, PRRT3,
PTPRU, PXDN, QSOX1, RAB37, RARG, RASD2, RASGEF1A, RASSF4, RBP5, RHBDF2, RHOXF2, RNASE12, RRAGD, RRAS, RTKN, RTN2, RTN4RL2, S100A6, SALL2, SAMD14, SASH1, SCPEP1, SDC1, SDSL, SEPTIN3,
SEPTIN5, SERPINB6, SERPINE1, SFMBT2, SFXN3, SGCA, SH2D2A, SH2D5, SH3RF1, SHC3, SHISA3, SIAE, SLC25A24, SLC25A29, SLC27A1, SLC30A3, SLC45A3, SLC7A8, SLFN5, SNAI3, SNN, SORT1, SPATA7, SPECC1, SPIRE1,
STARD10, STXBP1, SYNGR1, TARS3, TBC1D16, TCEA2, TESC, TGFB2, TMCC2, TMEM132A, TMEM150A, TMEM151B, TMEM25, TMEM273, TMEM74, TNIK, TRERF1, TRIM55, TRNP1, TSPO, TTC38, TTYH3, UBE2O, UNC13D, VWA3A,
WNT1, ZCCHC24, ZDHHC8, ZFHX2, ZFP92, ZFYVE28, ZNF385A, ZSCAN9

Down-regulated or lower (28):
ARL15, ATF5, BRCA1, CHRAC1, CTCF, CXCR6, E2F8, FOXM1, GPR183, H2BC14, HIVEP1, HOOK2, JADE1, JCHAIN, MTA3, NELFCD, NHSL2, NKX6-3, NUP188, PLGLB2, QRSL1, SFMBT1, SLC25A13, STAG2, TBC1D3G,
TMPO, USP13, XPO1

Gene set: GSE151612 4 V 10 PRACINOSTAT HUMAN
Study: GSE151612
